Set: Ependymoma Ezhip K27M Like GSE124743 2
Species: Mus musculus
Database: Enrichr library RNAseq Automatic GEO Signatures Mouse
Study: GSE124743
Set type: genes differentially expressed between conditions of a GEO RNA-seq study

Up-regulated or higher (250):
Abcb1b, Adamts17, Ahcy, Ahr, Aif1l, Ajuba, Akap9, Ank, Ankib1, Ankrd1, Ano1, Anxa8, Aqp1, Arl4c, Asns, Avpi1, Axin2, Bahd1, Basp1, Bex1, Btf3, Btg2, Bzw2, Cacna2d1, Cacnb2,
Cav1, Ccn1, Ccn2, Ccn4, Ccnd1, Ccnd2, Cct5, Cd151, Cd24a, Cdh13, Cdk14, Cdk6, Cdkn1a, Cdsn, Cebpb, Cemip, Cfl1, Chac1, Chd7, Chodl, Cldn12, Clip4, Cnn2, Crabp1, Ctnna1,
Cxadr, Cxcl14, Cyfip2, Cyp51, Dact1, Dbf4, Dlk2, Dmtf1, Dmxl2, Dpysl3, Dusp1, Dusp5, Egln3, Egr1, Egr2, Eif2b5, Eif5a, Elfn1, Eno1, Enpp1, Enpp2, Epb41l3, Ephb6, Eps8, Erfe,
Ets2, Fam133b, Fbn2, Fhl1, Fhod3, Fjx1, Fkbp4, Fos, Fosl2, Fth1, Ftl1, Fzd1, Fzd7, Gadd45a, Gadd45g, Gata4, Gatad1, Gfra1, GM10800, Gpc1, Gpnmb, Gpt2, Grem1, Gsto1, Hhip,
Hipk2, Hmga1, Hoxb9, Hoxd13, Hsp90ab1, Hspa9, Hspd1, Htra1, Ier2, Ier3, Igf2, Igfbp2, Il1rl1, Il1rn, Inhba, Inhbb, Itga3, Itga6, Jun, Junb, Kank1, Kif1a, Klf5, Klhl30, L1cam,
Lgals3, Lratd2, Lrp2, Ltbp1, Ly6c1, Man2a1, Megf6, Mgam, Mgat3, Mgp, Mical2, Mllt3, Mmp10, Mmp13, Mmp3, Mob3b, Msln, Mtss1, Myo10, Myrf, Nars1, Nav3, Ndrg1, Nedd4l, Nes,
Myc, Nova1, Npnt, Nr4a1, Odc1, Onecut2, Otx2, Pabpc4, Pde3b, Pdgfc, Pdlim1, Peg3, Perp, Pgam1, Pgm5, Phgdh, Plag1, Plin2, Plk2, Pls3, Plxna2, Plxnc1, Pmaip1, Podxl, Ppp1r13b,
Ppp1r14b, Prg4, Psat1, Ptch1, Ptgs2, Ptprf, Lars1, Ptprg, Ptprk, Ralgps2, Rasa3, Rcc2, Rdh10, Rhou, Rin1, Rps2, Rps6ka2, S1pr3, Sdc1, Selenoh, Selenow, Sema3e, Serpine1, Sfrp1, Spp1, Shmt2,
Sim1, Six3, Slc16a2, Slc1a2, Slc25a5, Slc2a1, Slc30a4, Slc48a1, Slc6a9, Slit3, Slpi, Smoc2, Sorcs2, Sox2, Sox4, Spire1, Srd5a2, Sri, Steap1, Steap2, Stip1, Sulf2, Tars1, Tcf4, Tcf7,
Tead2, Tenm4, Tes, Tfap2b, Timp3, Tmem119, Tnfrsf19, Trib1, Trib3, Upk1b, Upk3b, Vldlr, Wnt6, Wwc1, Ybx3, Ywhaz, Zdbf2, Zeb1, Pex1, Zfp462, Zfp516, Zic1, Zic2, Zyx

Down-regulated or lower (250):
Col12a1, Trhde, Slc36a4, Gbp9, Arhgap32, Amotl1, Sort1, Scamp5, Arsb, Jag1, Camk2d, H2-D1, Txnip, Sp100, Ifi27l2a, Lamb2, Elovl5, Col5a3, Acly, Plcb4, Dlc1, Pdzd2, Igtp, Agtr2, Alx4,
Klf2, Ptprd, Phf11d, Col3a1, Pcyt2, Plod2, Ptn, Rspo2, Wnt5a, Mest, Col5a2, Hacd4, Ptprz1, Rnf213, Cgas, Oas1a, Lgals3bp, Enpep, Fbn1, Nrk, Adamts5, Adamts1, C1s1, Fkbp14, 2900026A02Rik, Serinc5,
Stard8, Tet1, Nid1, Sorcs1, Or2y7, Hexa, Itm2a, Gm17131, Mid1, Insig1, Prelp, Sesn3, Dtx3l, Rora, Diaph3, Lama2, Robo1, Akap12, H2-K1, Igsf10, Parp14, Cspg4, Fam171b, Myo9a, Fzd4,
L3mbtl3, Tor1aip1, Ggt7, Cd109, Gm42927, Ccn3, Prss23, Clmp, Oas2, 2510009E07Rik, Fxyd6, Igf1, Siae, Postn, Acat2, Miga1, Aatk, Gm45038, Ldlr, Cxcl12, Fam114a1, Hey1, Col11a1, Auts2, Eif2ak2,
Aspn, Gm15433, Col14a1, Nlrc5, Bicc1, Kctd12, Sec24d, Phactr2, Sptbn1, Lss, Pml, Wdr6, Ppp1r12b, Ppfia2, Chd9, Nktr, 9930111J21Rik2, Ifi44, Synpo, Gucy1a2, Ifit1, Mre11a, Eln, Sema3b, Grn,
Helz2, Elovl6, Tap1, Dclk1, Stt3a, Tap2, Adam19, Lmx1b, Fat4, Sntb2, Igfbp5, Gpc6, Maml2, Hvcn1, Arhgef12, Ifi30, Sash1, Igsf3, Ifi203, Nfia, Svep1, Marcks, Rtl3, Ptx3, Tex15,
Col8a1, Thbd, H1f0, Lurap1l, Epm2aip1, Oasl2, Nbea, Tmem181a, Stat2, Ap3d1, Smad9, Naalad2, Ebf1, Trim30a, Dnah8, Arhgap29, Zfhx4, Jazf1, Ifit3, Epha3, Arhgap31, Dlk1, Irgm2, H2-Q6, Mindy2,
Epha7, Egfr, Sc5d, Oas1g, Unc5c, Vill, Plxdc2, Rbms3, Gm26992, Gaa, Fmod, Itga1, Sema3f, Aff3, Npr3, Usp18, Adamts20, Efemp1, Itga11, Irf9, Enpp5, Serpine2, Gpc3, Boc, Ncapd3,
Adamtsl1, Plagl1, Slfn8, Rigi, Pkd2, Map2, Prss35, GM21962, Nptn, Atm, Tmem181b-ps, Tfdp2, Armcx4, Zeb2, Scara3, Parp9, Hook3, Dzip1, Pag1, Csprs, Gbp7, C1ra, Gask1b, H2-Q4, Psmb8,
Dhx58, Ccdc141, Alcam, Rtp4, Tor3a, H2-Q7, Scd1, Dnajc13, Abi3bp, Vsig10, AC152063.15, Adam23, Mab21l1, Bace1, Fras1, Mbnl1, Antxr1, Chl1, Ifih1, Fam110b, Lama4, Aplp2, Manba, Ebf3
